Organism: Homo sapiens
Source: Enrichr library LINCS L1000 Chem Pert Consensus Sigs
Set type: genes differentially expressed after treatment with a drug or compound
Resource: https://maayanlab.cloud/sigcom-lincs/#/Download

Up-regulated or higher (243):
ACOT7, AEBP1, AGPAT5, AHCY, AHCYL2, AHNAK, AKAP12, AKR1B1, AKR1B10, ALDH3B2, ANKRD49, ANOS1, ANXA1, ANXA3, AP1S1, AQP3, ARG1, ARHGAP5, ARL14, ASS1, ATF5, ATP10B, ATP5MG, AZIN1, AZU1,
BAG1, BAX, BMP2, BPI, BUB3, CACYBP, CALCA, CAMP, CAV1, CCL20, CCN1, CCN2, CD55, CDC25B, CDCA4, CDH17, CDK6, CEACAM6, CEACAM7, CEACAM8, CEBPG, CEMIP, CFD, CHAC1, CHEK1,
CHP1, CHP2, CHPT1, CKS2, CLC, CLCA1, CLEC2B, CLTB, COL14A1, CRYBG3, CSGALNACT1, CSRP1, CSTA, CTSE, CTSG, CXCL1, CXCL8, CYBA, CYC1, CYP4B1, DDX42, DEFA4, DHCR24, DKK1, DLST,
DMBT1, DNAJC9, DUOX2, EAF2, EEF1D, EI24, EIF5A, ELANE, ENC1, ENDOD1, ENOPH1, EPS8L3, EPX, F2RL1, FA2H, FABP1, FABP7, FCGBP, FERMT1, FLG, FOXE1, FST, FZD6, G3BP1, G3BP2,
GALNT3, GAS6, GCNT3, GOLGA8A, GPA33, GPRC5A, GPX2, GSTM3, GTPBP8, HACD3, HAL, HBB, HEBP2, HLA-DQA1, HPGD, HSPA4L, INAVA, INSR, IPO13, IRS2, KHDRBS3, KLF5, KLK7, KRT10, KRT14,
KRT15, KRT20, LCN2, LEFTY1, LGALS4, LGR4, LIMD1, LMO4, LSM5, LTBP2, LXN, MAD2L1, MAOA, MAP1B, MARCKS, MATN2, MBOAT7, MDM2, ME1, MISP, MORC4, MPO, MRPS12, MRPS16, MS4A12,
MS4A3, MSLN, MUC2, MUC4, MXRA5, MYC, MYO1B, NCAM1, NDNF, NDRG1, NDUFB7, NEFH, NFATC3, NKX2-1, NOX1, NPDC1, NQO1, NR3C2, OLFM4, OSBPL3, PADI2, PAICS, PDCD4, PFDN4, PI3,
PIK3C2B, PLAC8, PLAU, PLEKHJ1, PLXNA1, POLR2I, PON3, POU2AF1, POU4F1, PPP3CA, PRG2, PRTN3, PTBP3, PTGER4, PTS, PUF60, RAD21, RETN, RHOF, RNASE2, RNASE3, RNASET2, RND3, RNF139, RPL36,
S100P, SAC3D1, SCAND1, SERPINB4, SERPINB5, SFTPC, SLC17A9, SLC26A3, SLC9A6, SLPI, SMNDC1, SOD2, SPINK4, SPINT2, SRPK1, SRPRB, SRSF10, STMN2, TARP, TBC1D31, TCN1, TENM4, TENT5A, TFRC, TG,
TGFA, TGFBR2, TM4SF20, TMEM45A, TPD52, TRIM29, TRIM36, TSPAN8, TSPO, UBAP2, UGT2B17, VAMP1, VAT1, VPS28, XK, XPOT, ZG16, ZW10

Down-regulated or lower (248):
ABAT, ABCC4, ACAA2, ACTB, ACTN2, ADCY1, ADGRG1, AKAP7, ALAS2, ALB, ALDH1A2, AMIGO2, ANO1, ANO3, ANPEP, APOBEC3B, AQP9, ASPN, ATG3, ATP6V1D, BCHE, BEX4, BHMT2, BIN1, BST2,
C1QTNF3, C2CD5, C5AR1, CADPS2, CARD10, CCDC198, CCR1, CCR5, CD200, CD36, CD86, CD9, CDC20, CELSR1, CFB, CFI, CHMP4A, CHST15, CKM, CLU, CNDP2, COCH, COL4A5, COLEC12, CP,
CPM, CRIP2, CRYL1, CSRP3, DAB2, DAPK1, DEPP1, DHTKD1, DLK1, DMXL2, DOCK10, DPP4, ECM1, EDNRA, EMX2, ENPEP, ENPP2, EPS8, ERGIC2, ESR1, FAM149A, FBN2, FCGR2A, FGFR3, FHL1,
FN1, FRY, FSTL1, GABARAPL2, GALNT11, GLUD1, GMPR, GNAS, GNG11, GPR137B, GRB14, GRB7, GREB1, GRIA2, GSTZ1, GUCY1A1, GUCY1B1, GYG1, GZMB, HEXB, HILPDA, HLA-B, HLA-DRB1, HLA-F, HLF,
HNMT, HOXB2, HSPB7, IFI16, IFI35, IFI6, IFIT1, IFIT3, IFITM3, IRF2, ITPKB, JMJD6, KAT2B, KCNE4, KLHL41, KMO, KRAS, LIN28A, LMCD1, LMO2, LPL, LRIG1, LRRFIP1, LSP1, LY6E,
LYPLA1, MAGEA12, MAGEA3, MAGEA6, MANSC1, MAP3K8, MB, MDK, MEIS2, MERTK, METTL9, MINDY1, MITF, MMP11, MMP19, MN1, MPDZ, MPP1, MPPED2, MSX1, MTA1, MYL1, MYL2, NEK3, NID1,
PAGE4, PBX1, PCK1, PCOLCE2, PDE4A, PDE8B, PDGFC, PDZK1, PDZRN3, PENK, PFKFB3, PFKP, PFN2, PGAP3, PGF, PHF11, PHLDA1, PLCB1, PLEKHA5, PLIN2, PLK1, POSTN, PPBP, PPM1H, PPP1R7,
PRAME, PROM1, PSMB8, PSMB9, RAB20, RBPMS, RGL2, RSAD2, RTN1, SALL1, SCG5, SEC14L1, SEC62, SEMA4C, SERPINA1, SERPINA5, SERPINA6, SERPINE2, SERPING1, SIAH2, SLC14A1, SLC17A3, SLC22A4, SLC3A1, SLC47A1,
SLC6A8, SMTN, SNX10, SORBS1, SOX11, SOX17, SP110, SPOCK1, STX18, SUCLA2, SUPV3L1, TAPBPL, TBPL1, TDO2, TERF2IP, TFEC, TGFB1I1, TGFBI, TJP2, TLR4, TMEM47, TMPRSS3, TMSB15A, TNC, TNFAIP6,
TNFSF10, TNNI2, TNNT1, TOM1L1, TPBG, TPM2, TPP1, TRPS1, TSC22D1, TTN, UGDH, UPK1B, USP3, VAV3, VCAM1, VCAN, VDAC1, WIF1, WNT5A, XPO7, ZIC1, ZNF586, ZNF91

Set: Otenzepad
